Organism: Homo sapiens
Source: Harmonizome dataset CM4AI KOLF21J CRISPRi Gene Perturbation Atlas
Set type: gene perturbation
Association: gene-gene perturbation associations by differential expression of gene A following perturbation of gene B
Measurement: gene expression by RNA-seq

Increased expression (275):
DMBX1, DNAJC22, S100A14, CXCR6, TLR2, MISP3, REN, SMIM22, SPATA31G1, TUBB1, TP63, BATF, FMO1, CEBPA, RNF112, SCARA5, OR13A1, DCAF4L1, MTMR11, BTBD19, PCDHA3, PVALEF, H4C14, PRICKLE4, IL22RA1,
NPPB, OR8A1, KNG1, SLC26A9, SLC26A1, TSSK4, SIX2, PLEKHG7, KLRC1, TNFRSF13B, MRC1, FGF20, UCN, NANOS2, TMEM176A, DNASE1L2, ZNF556, C1orf146, GNRH2, TREML1, B3GNT6, VSX1, TSHZ1, RSPH1, SPHK1,
SP5, AIPL1, CHRNB3, BHLHE40, TRPV5, GFRA3, SOX18, RIMBP2, MYBPC3, AFM, ADTRP, WT1, GJB3, OR2J3, CA1, ARSF, TRIM74, TNFSF4, SPMIP10, DEPP1, SMIM38, HTD2, NIBAN3, SQOR, CES4A,
PROP1, GPR33, SIM1, TFF1, PROX2, LORICRIN, CCDC198, ZC3H11C, CIMIP7, CIMAP1D, SMIM35, PEAK3, CPHXL, H2BW1, ODAPH, DEFB131B, H2BC3, RTL5, BDKRB1, OR52E6, GDF10, ZIC4, DAO, OR7C1, CLDN9,
PRB3, OR2A5, LOC390937, CPED1, TBX21, RAET1E, CCR9, RGS21, PCP4L1, GATA6, MOV10L1, PXDC1, COX8C, WNT9B, GPR132, FRK, PGA5, GTSF1, C7orf57, HBA2, RTBDN, POU3F3, SCN3A, LST1, PRR35,
ITGB7, AQP10, TG, CHRM4, SCNN1D, GRAPL, SIGLEC11, LRRC31, NNMT, DLX3, SLX1B, ADAM21, IFITM10, C8B, C8G, UTS2B, IL21R, SHOX2, MKRN3, GOLGA6B, PSKH2, KCNK3, PCDHGB4, COX6A2, RASGRP2,
LRRC32, ALOXE3, CCL17, P2RX3, ANKRD62, FSHR, SVOP, NUTM2B, PGR, NCR3, LOC105378220, PRSS21, GCNT3, EOMES, HOXB3, PPP1R27, GAS2L2, HIGD1C, IL21, PRSS22, IL23R, CHST5, ITIH2, ART1, IL18R1,
PHOX2A, FAM9C, FOXS1, RNASE9, LOXHD1, FXYD3, SERPINB8, MSMP, LPO, NKX6-2, LRRC25, POPDC2, TMEM88, SERPINC1, MROH2A, CACNG3, LHX5, ZC3H11B, KCNA2, DCST1, NPC1L1, ALDH1A2, PITX2, FAM219B, RBMS2,
NIPSNAP3B, HJV, UBQLN4, LRRC36, MTAP, MST1, YIPF3, RDH5, ZIC1, NICN1, MFSD12, EEF1AKMT2, MAP2K3, ICA1, WDR4, SLC4A4, WWC1, TGIF1, MAN1B1, COPS4, CAMKV, CAPN10, GORASP2, LOC112694756, EPHX1,
CGREF1, DNAH7, CCDC22, TLE5, PTPN12, MANEA, MANBAL, GBA3, SPAG6, THAP5, ACTR3C, GPR78, FASN, PLEKHM2, ZNF607, IFI16, IGFBP3, SULT1A3, ABI3, COL6A3, FAM167A, PLAC8, S1PR1, RNF6, GLDC,
ZNF518B, COLEC12, SMC5, PTPDC1, DMGDH, PIAS2, FBXO33, RADIL, NIPA1, RIPOR2, RPS19, WDR82, DCK, GTF2A1, MOSPD1, ATG4D, MAPRE1, UBE2D4, POU6F2, PSEN2, RCAN1, ACCS, SFXN3, KIF2A, TMEM182

Decreased expression (141):
COL7A1, OPN1SW, SLC22A14, RSPH6A, ZNF454, MAP3K4-AS1, APLN, FMO2, ADAMTSL2, FAM229A, YY2, ADH4, ALPK2, ZNF488, ANGPTL7, TSPAN10, SCN2A, CHRNG, LINC02798, DNAI3, ZNF441, PRDM7, FAM107A, ARHGAP15, SH3TC2,
GGACT, NPNT, BBS5, FAM43B, EDAR, DDX43, SPTBN5, DNAJB13, MEIS1, MOG, P2RX1, ENTPD3, GABRD, IGFBP7, TEX19, UPK1B, DNAH10, DLG1, TAC1, ARSD, ZNF554, UTF1, PRKG2, BBS10, ADRB2,
AZIN2, TSPEAR, BHLHE41, TRPC6, SEC11A, MED23, ZNF507, PEX5, CNP, ZNF721, PPP2R5B, PCDHA9, KLHL20, UCKL1, RARS1, AGMO, CCDC71, ZDHHC11B, CXCL17, CCDC28B, TMEM121B, ATG9A, PA2G4, GATAD2A, CRIP2,
KIF5C, IL6ST-DT, ATRX, NAP1L3, ARHGEF12, NUDT2, WHRN, FBXL18, GMPS, THOC2, RSBN1L, MRPS34, ENGASE, ADGRG2, TMF1, PLD3, SNRPN, PSIP1, BOD1, ADAM17, CFDP1, PCYOX1, CPXM2, UCHL5, RPL35,
PITPNM3, DYNC1I2, OSTC, ATP11B, RBM17, TTC13, DEPTOR, PPIG, C2CD2, CDC42BPB, PCP4, LSM5, PANK1, RAD51, PEX19, PLAU, UQCC2, GPALPP1, ARB2A, H3-3B, CXorf38, AKT1S1, RAB8A, TRIP6, VIM,
HASPIN, PSMD11, KRTCAP3, D2HGDH, MAP4K5, RIC8A, STOML2, RBL2, RHEBL1, ZNF709, GPBP1, DYNLT2, MYL6, KBTBD3, TMEM41B, AGTRAP

Set: FUS
FUS RNA binding protein. This gene encodes a multifunctional protein component of the heterogeneous nuclear ribonucleoprotein (hnRNP) complex. The hnRNP complex is involved in pre-mRNA splicing and the export of fully processed mRNA to the cytoplasm. This protein belongs to the FET family of RNA-binding proteins which have been implicated in cellular processes that include regulation of gene expression, maintenance of genomic integrity and mRNA/microRNA processing. Alternative splicing results in multiple transcript variants. Defects in this gene result in amyotrophic lateral sclerosis type 6. [provided by RefSeq, Sep 2009] (NCBI Entrez Gene Database, 2521)
